Gene list: Genes Changed In Aged Vs Young Microglia PMID23954174
Species: Mus musculus
Database: Enrichr library HDSigDB Mouse 2021
Study: PMID:23954174
Set type: gene signatures collected for Huntington's disease research
Resource: https://www.hdinhd.org/

Genes (337):
Exosc2, Tars2, Dhx57, Hdac9, Elp4, Ftsj1, Fhl5, Itga4, Cd180, Pbp2, Itga6, Il1a, Kdr, Rnf144b, Capn11, Tceal9, Epor, Slc45a3, Csrnp3, Orai1, Pik3cd, Tmem91, Dvl3, Gzma, Bud23,
Cdhr2, Tmsb4x, mt-Co1, Ctnnd1, Ccr6, Marchf3, Sec63, Acad12, Pcdh1, Fgd4, Klk8, Padi2, Myo18b, Arsg, Clec4d, Il1r2, Abracl, Ruvbl2, Dnajb1, Eef1a1, Brd4, Sim2, Ddrgk1, Rilp, Plac8,
Mdfi, Sec61a1, Rps9, Rrm1, Plxna4, Cplx1, Map10, Gxylt2, Scn8a, Cd22, Slc14a1, Khsrp, Zcrb1, P3h1, Cd4, Odc1, Cxcl3, Kdm5a, Ehmt1, Npr2, Eps8, Glrx3, Procr, Dgcr6, Gda,
Dlec1, Chst1, Vegfa, Fat2, Hes7, Ltb4r2, Arsb, Mageh1, Selenop, Pla2g2d, Zfhx3, Hes1, Rps20, Tnfsf13b, Fhl3, Pcbp3, Tfrc, Kmo, Capg, Mrc1, Pf4, Arhgdib, Arl5c, Sema4b, Zfp36,
Mknk1, Pla2g7, Clta, Baalc, Cp, Tex44, Cd36, Zfp30, Prr7, Myo5a, Meak7, Arel1, Spred2, Zhx1, Tmc8, S100a11, Psd3, Tmem54, Rara, Anks6, Zfand6, Arhgap26, Syne4, Cxcl11, Dpp3,
Marveld1, Rmnd1, Gab3, Ehd4, Spring1, Rnf216, Rras2, Ifitm2, Sec24b, Arl4d, Plekhg5, Mlycd, Myh14, Xylb, Ogfod1, Crlf2, Nrtn, Havcr2, Sfi1, Itgb7, Pdcd1, Csf1r, Tnfsf12, Flot2, Naalad2,
Sertad2, Dock3, Ms4a4a, Fblim1, Smyd1, Mcc, Fahd1, Cxcr4, Map9, Gpr37l1, Hbs1l, Plbd1, Cst7, Tulp2, Rapsn, Coq10b, Kcnmb4, Nhsl2, Ppp1r3b, Gpx3, Sh3bgrl2, Sdc3, Cytip, Marchf9, Chtf8,
Ass1, Fat3, Ccl2, Ints3, Kctd12, Papola, Mydgf, Kcnq1ot1, Gtf2h5, Fam219a, Mrps14, Sh3bgrl, Icam1, Anp32a, H4c2, Phtf1, Tmed5, Nr5a1, Cd3e, Nktr, Selplg, Arih2os, Celf4, Pde2a, Snrpc,
Urb2, Ucp3, Rbp3, Nkd2, Gramd1a, Pex14, Pou1f1, Rdh10, Hccs, Cd72, Mpc2, Etfbkmt, Foxn3, Pik3c2a, Tnfrsf14, Cd74, Inf2, Pomc, Tgfbr1, Nsa2, Sstr5, Oas2, Hhat, Hebp1, Lrrc2,
Bin2, St8sia4, mt-Nd2, Apc2, Cd274, Akap8, Apoe, Kcp, Ccl3, Cfp, Snx13, Abhd1, Il17d, Bfar, Mgl2, Mapt, Dab2, Pigt, Sash1, Cox4i2, Caly, Crabp2, Th, Gprc5c, Nt5c,
Cyp46a1, Hexb, Ep400, Krt85, Itgax, Ifitm1, Ly9, Gnaz, Reps2, Serinc3, Tpsb2, Thy1, Slc6a16, Tnfsf9, Hcar2, St14, Cd99, Tnfaip2, Rpn1, Bin1, Cxcr3, Cmtm4, Fzd7, Ccl24, Fbxo39,
Sdsl, Cacna2d2, Eps8l1, Lrg1, Ccl7, Epn3, Ctss, Gas5, Krt79, Siah2, F13a1, Pvt1, Ildr2, Bmp2, Nod2, Pkib, Snrpd1, Folr2, Smim31, Cers4, Dclre1c, Rpl32, Cd68, Slc28a1, Ptch2,
Cd28, P2ry12, Zbtb10, Vps13b, C2, Spryd3, Tet1, Ccn1, Cacna1s, Mafb, Aplp1, Fabp3, H2ac22, Brdt, Cox6a2, Rxrg, Amotl2, Jund, Kcnj12, Rdh12, Slpi, Ms4a7, Spic, Pde6g, Taf1d,
Hbegf, Creb5, Cep162, Smarcb1, Cadm1, B3galnt1, S100a6, Lyve1, mt-Atp8, Unc119, Pts, Tuba4a
